# MGS680 Human vast lat trained old v young GSE9103

Organism: Homo sapiens
Source: Enrichr library SysMyo Muscle Gene Sets
Set type: genes differentially expressed in disease samples or models against controls
Resource: http://sys-myo.rhcloud.com/

Down-regulated or lower (59):
- ASB2 (ankyrin repeat and SOCS box containing 2)
- LINC01095 (long independently transcribed non-coding RNA 1095)
- DNAJC19P9 (DnaJ heat shock protein family (Hsp40) member C19 pseudogene 9)
- CHRNA9 (cholinergic receptor nicotinic alpha 9 subunit)
- MRPL35 (mitochondrial ribosomal protein L35)
- RP11-432J9.6
- MAG (myelin associated glycoprotein)
- DISP1 (dispatched RND transporter family member 1)
- SMIM20 (small integral membrane protein 20)
- FNDC10 (fibronectin type III domain containing 10)
- ATRAID (all-trans retinoic acid induced differentiation factor)
- IDI1 (isopentenyl-diphosphate delta isomerase 1)
- P2RX4 (purinergic receptor P2X 4)
- UBE2T (ubiquitin conjugating enzyme E2 T)
- BARX2 (BARX homeobox 2)
- BLM (BLM RecQ like helicase)
- KYAT1 (kynurenine aminotransferase 1)
- GNAO1-AS1 (GNAO1 antisense RNA 1)
- ACTR3C (actin related protein 3C)
- MARCHF9 (membrane associated ring-CH-type finger 9)
- TIMM13 (translocase of inner mitochondrial membrane 13)
- SARS2 (seryl-tRNA synthetase 2, mitochondrial)
- GNB1L (G protein subunit beta 1 like)
- COA5 (cytochrome c oxidase assembly factor 5)
- VLDLR (very low density lipoprotein receptor)
- RPP25L (ribonuclease P/MRP subunit p25 like)
- TGFB1 (transforming growth factor beta 1)
- F2 (coagulation factor II, thrombin)
- TIMM8B (translocase of inner mitochondrial membrane 8 homolog B)
- CDK5 (cyclin dependent kinase 5)
- MKKS (MKKS centrosomal shuttling protein)
- RP11-263K19.4
- CDC42BPG (CDC42 binding protein kinase gamma)
- AC005523.3
- CTD-2034I21.1
- AMIGO1 (adhesion molecule with Ig like domain 1)
- UQCRQ (ubiquinol-cytochrome c reductase complex III subunit VII)
- RGS14 (regulator of G protein signaling 14)
- TXNRD2 (thioredoxin reductase 2)
- SLC31A2 (solute carrier family 31 member 2)
- NEUROD6 (neuronal differentiation 6)
- ZNF213-AS1 (ZNF213 antisense RNA 1)
- PLG (plasminogen)
- GADD45B (growth arrest and DNA damage inducible beta)
- GLRX2 (glutaredoxin 2)
- MTLN (mitoregulin)
- PKDREJ (polycystin family receptor for egg jelly)
- CDK7 (cyclin dependent kinase 7)
- KATNIP (katanin interacting protein)
- OBP2A (odorant binding protein 2A)
- MRTFA (myocardin related transcription factor A)
- CCL25 (C-C motif chemokine ligand 25)
- HMBS (hydroxymethylbilane synthase)
- PGP (phosphoglycolate phosphatase)
- LSM10 (LSM10, U7 small nuclear RNA associated)
- RP11-126K1.2
- SLC25A39 (solute carrier family 25 member 39)
- C11orf21 (chromosome 11 open reading frame 21)
- CHST8 (carbohydrate sulfotransferase 8)

Study: GSE9103
